# ESRRG_Deficiency_GDS2811_637_mouse_Fetal heart - Heterozygous null mutant

Organism: Mus musculus (genes given as human orthologs)
Source: Harmonizome dataset GEO Signatures of Differentially Expressed Genes for Gene Perturbations
Set type: gene perturbation
Association: gene-gene associations by differential expression of gene A following perturbation of gene B
Measurement: gene expression by microarray

Increased expression (216):
AANAT, ABCB9, ACAD11, ACTL9, ADAM20, ADSS2, ALPG, ANKRD35, ANO9, ANXA11, ARF1, ATP9A, ATPAF1, AXDND1, BEST2, BLM, BNIP3L, BRIP1, BTK, CA14, CAPN12, CCL1, CCL4, CD4, CD93,
CDC37L1, CELA3B, CERS3, CETN1, CLDN5, CMKLR2, COL6A1, COLGALT1, CPLANE2, CRH, CSRP2, CYP4A22, DBX1, DCAF1, DCTN6, DDA1, DNAJC8, DPM1, DPPA5, DUS3L, DUSP1, DUSP11, DUSP13B, EFHD1, ELOVL2,
ENPP3, EPCAM, EPHB4, ETNK1, EVA1A, FABP2, FAM110A, FAM227A, G6PC2, GABRA4, GDF2, GFER, GLRA2, GON4L, GPAT4, GPR75, GPRIN2, GPX5, GPX6, GRK5, GRN, GSTA5, GUCY2C, H1-6, HACD2,
HRH2, HSD11B2, IL12A, IL13RA2, ISX, ITGAM, KCNK12, KCTD5, KIF6, LAX1, LEAP2, LIPA, LOC101929469, LRRC36, LRRC3B, LRRC72, LRRTM4, LYAR, LYPD5, MANBA, MAP2K1, MAPK3, MARF1, MAST1, MBL2,
MCFD2, MEIOB, MKRN3, MMGT1, MMS19, MRM2, MRPL45, MSN, MYMK, NACC2, NDP, NFIL3, NKAP, NKX2-2, NKX3-1, NOBOX, NUP107, NUTM1, ODAM, OLFM2, OOSP2, OR10J5, PALM, PAX6, PBRM1,
PCBP1, PCDH18, PCNX1, PCSK7, PDCD4, PDE9A, PDILT, PDS5A, PEG3, PGAM1, PHACTR1, PHYHIP, PIANP, PIP5K1B, PKD1L2, PKD2L1, PKP4, PLA2G5, PLCD4, PNLDC1, PNLIP, PNPLA1, POF1B, PPFIA3, PPP1R16A,
PPP1R1C, PPP2R1A, PRDM10, PRKAG1, PROCR, PRPF3, PRSS8, PTGES3L, PXDN, RASEF, RETREG1, REXO2, RFC4, RIOK2, RMND1, RP2, S100A5, SCN2A, SCNN1A, SCNN1G, SENP7, SFTPB, SFTPD, SH2D4B, SLC13A2,
SMIM23, SPAG17, SPINK5, SPRN, SREBF2, SRP54, STAP1, STEAP1, STK33, STX19, SYNCRIP, SYNM, SYT14, TAC1, TAF7L, TCF12, TCFL5, TDRP, TMEM212, TMEM270, TNFRSF18, TNFSF4, TSPO, TSPO2, TYRP1,
UBXN2A, UNC13A, VCL, VGLL2, VPS26B, VSIG8, VTI1A, WASF3, WDR41, WNT10A, YEATS2, ZCCHC14, ZCCHC18, ZNF324, ZNF454, ZP1

Decreased expression (256):
MND1, VWF, PLEKHG2, EDF1, TACC1, GRIN2A, TMIGD1, SPINT2, FRRS1L, ITLN1, LOC100505841, IL17B, TINAG, NUP210L, CYP17A1, EIF5, SLC22A7, DCUN1D3, RLIM, IGFBPL1, EHMT2, ADAD1, ADIPOQ, CENPQ, CHRDL2,
OXGR1, KCNA3, CEP72, PNO1, RRAGC, CGGBP1, ZNF750, COX18, CCDC183, IFIT3, ASNSD1, LACTBL1, BCS1L, COL24A1, GSC2, FRMPD1, ADAM7, PROM1, ZNF511, VMA22, CYP2R1, LRRC34, CCNA1, RGS3, KCTD12,
HOXD11, CCND2, SH2D1A, SLC24A4, MCM8, CDH17, ACP1, TYW2, SOX8, UNC5D, AGR3, COLQ, TYW1, TFAP2C, NRAS, MARVELD2, APOL2, MPDU1, CAPZA1, TBCE, SCYL3, EPHX4, PAPLN, SV2A, RUFY1,
PHKA1, IGSF21, SCG5, FCGRT, UBE2U, GLT8D1, DPP3, USP48, YIF1B, EIF4EBP2, ZBTB21, KLHL14, ARTN, ARAF, MPV17L, LYG2, HTR2C, KIF28P, GLMN, CCR8, CBFB, SERPINA6, LTB, KLHDC7A, TRMT10A,
RPS6KL1, KIF4A, KAT2A, OLFML2A, CSTA, EGFL7, CBLN1, EVA1C, ABCC6, DGCR2, KLHL18, ESR2, SLC35B4, GNPDA2, GJD2, ZNF414, KBTBD2, EIF4EBP1, FOXG1, TRAK1, DRC9, HGFAC, DMBT1, OR2S2, MYCT1,
C8A, REG1A, CCDC40, GRM3, MRTO4, MTHFS, SLC44A2, NOG, LY75, ARFIP1, LCT, SLC5A1, DAND5, LHX8, ARMCX3, NXPH2, CCR10, KIFC1, RUNDC3B, ACOT8, IL6, BCO2, BOD1, DPAGT1, TCHHL1,
GOLT1A, LY6H, PSMD10, PLAC8L1, ENGASE, PHLPP1, GPD1L, GLIPR1L1, GLIS3, TTC8, MRPL35, LRIT2, DERL2, TPRKB, CFAP299, NRL, TCEAL9, HOXA10, LENG1, APOA1, MKRN2, PKHD1, POPDC1, CELA2A, LRRC69,
CNTN2, MAGEB16, FPGT, OPRD1, DDX54, RNF183, GGT1, BHLHE22, GJA8, DMRTA2, AMFR, ADAM21, VIL1, FKBP10, TXNDC8, LRRC19, NTN3, EIF5A, DOK4, ZNF202, FGA, COQ2, FAM117A, APOBEC4, IZUMO3,
KRT1, STAG2, TH, CHP2, SOX2, CCNY, NT5C1B, GLUD1, LENG8, SOD2, NGB, ZRSR2, USP25, ECM1, SLC15A2, NMBR, IRAG2, HSPE1, FOXP3, WDR27, NAP1L5, CYB5R5, PCDHA11, CCDC125, MDK,
QRICH2, LRFN5, CBLC, CLDND2, VSTM2L, RASSF3, ODAD1, ATXN10, ITPK1, SOX30, RGS18, INCA1, SLC4A5, SPSB3, DSG2, ABHD6, CDKN2B, DNAI3, SMCO3, EFCAB9, ULK2, PRKX, LGMN, VRK3, FANCD2OS,
GPR151, FAM131B, MARS1, KLHL36, PRL, RHBG

Study: GDS2811
Link: http://www.ncbi.nlm.nih.gov/geo/query/acc.cgi?acc=GDS2811
